Organism: Homo sapiens
Source: Enrichr library LINCS L1000 Chem Pert
Set type: genes differentially expressed after treatment with a drug or compound
Resource: https://clue.io/

Up-regulated or higher (43):
- INF2 (inverted formin 2)
- CDC42BPA (CDC42 binding protein kinase alpha)
- CTNNAL1 (catenin alpha like 1)
- MTCL1 (microtubule crosslinking factor 1)
- LHCGR (luteinizing hormone/choriogonadotropin receptor)
- MEAK7 (MTOR associated protein MEAK7)
- CD164 (CD164 molecule)
- CBLL1 (Cbl proto-oncogene like 1)
- AKIRIN2-AS1
- HMGA2 (high mobility group AT-hook 2)
- FFAR2 (free fatty acid receptor 2)
- EPAS1 (endothelial PAS domain protein 1)
- WASHC3 (WASH complex subunit 3)
- ING1 (inhibitor of growth family member 1)
- RBCK1 (RANBP2-type and C3HC4-type zinc finger containing 1)
- TBC1D13 (TBC1 domain family member 13)
- CREB1 (cAMP responsive element binding protein 1)
- ASS1 (argininosuccinate synthase 1)
- CEP85 (centrosomal protein 85)
- P2RY14 (purinergic receptor P2Y14)
- PRKCI (protein kinase C iota)
- ACSF2 (acyl-CoA synthetase family member 2)
- ALG12 (ALG12 alpha-1,6-mannosyltransferase)
- CCKAR (cholecystokinin A receptor)
- ABCA5 (ATP binding cassette subfamily A member 5)
- CDC14A (cell division cycle 14A)
- NRG1 (neuregulin 1)
- EIF2B3 (eukaryotic translation initiation factor 2B subunit gamma)
- COL4A3 (collagen type IV alpha 3 chain)
- AKR1A1 (aldo-keto reductase family 1 member A1)
- P2RY2 (purinergic receptor P2Y2)
- ALOX5AP (arachidonate 5-lipoxygenase activating protein)
- CRBN (cereblon)
- EFCAB11 (EF-hand calcium binding domain 11)
- ATP6V0E1 (ATPase H+ transporting V0 subunit e1)
- IMPDH1 (inosine monophosphate dehydrogenase 1)
- LINC00574 (long independently transcribed non-coding RNA 574)
- IDH3A (isocitrate dehydrogenase (NAD(+)) 3 catalytic subunit alpha)
- ASAP3 (ArfGAP with SH3 domain, ankyrin repeat and PH domain 3)
- DAPK1 (death associated protein kinase 1)
- TAX1BP1 (Tax1 binding protein 1)
- DNAJC6 (DnaJ heat shock protein family (Hsp40) member C6)
- HACL2 (2-hydroxyacyl-CoA lyase 2)

Down-regulated or lower (26):
ADRA1A ATP6V1D ATXN7L1 AURKA BEX4 CAPRIN2 CDKN1C COLGALT2 DAXX DHRS2 DNAJC9 EGFR FKBP4 FMO2 HHEX HTATSF1 IL16 KIF14 LSM14A NALF2 P4HA2 PIP4K2B PTK2B TOR1A ZNF821
ZNF91

Gene set: CPC002 VCAP 24H-bromocriptine mesylate-10.0
